alpha-ergocryptine-3817
Homo sapiens, Harmonizome dataset CMAP Signatures of Differentially Expressed Genes for Small Molecules

Set type: small molecule perturbation
Association: gene-small molecule associations by differential expression of gene following small molecule perturbation
Measurement: gene expression by microarray

Increased expression (96):
H3C6, VPS13A, APAF1, SEMA6A, KLHL18, ARHGEF15, CADM1, SHOX2, SYDE1, CHI3L2, EFR3B, NRCAM, CA5B, CCL20, LAMA4, SRSF5, C2orf72, NRXN3, TGFBR1, PDE2A, KANSL1L, SLC35D1, KCNN1, ABI2, RAB40A,
MAGI2, CACNA1G, MAPK8IP3, SERPINA5, TM4SF4, FLJ11710, PRSS53, CDKN1C, GRM2, MPZ, ATP2B4, MYBPC3, GNAQ, SLC24A1, IGHA1, MC2R, FZD10, PIPOX, JUND, PPP2CB, TNFRSF9, SIRPA, MAP2K5, SLC10A1, SOX21,
HOXB3, FTCD, SLC9A3, CREBZF, NIN, CHRNA2, MOBP, TPSAB1, GRIP2, DTNB, HDAC6, DOK1, CEND1, KIF1C, ETV1, ATP10A, MBNL2, HAND1, PTGER3, HEG1, WSB1, FAM182B, DMC1, CCDC121, RGS10,
NPTX1, UBE2D1, ACKR5, NF1, CALD1, OR1G1, HFE, BST1, CCDC177, THAP3, GFOD3P, KIAA0485, TEX13A, PCSK6, LRRN2, PAX8, SNED1, HHLA1, DYNC1LI2, EPS8L1, DIAPH2-AS1

Decreased expression (100):
CHMP6 LYPD3 KRT4 POMT2 BDKRB1 ZNF205 CORT GPNMB PLAC8 DHX35 GPR21 USP20 SMARCB1 JUNB PTGS2 ZNF639 PRF1 KCNJ12 PSORS1C1 GNG4 DENND2D H2AC15 SPANXC PICK1 ZNF552
ATP1A3 CPNE7 PACS1 OLFML2B COLGALT2 FKRP CLSTN3 KLHL25 ERN2 NXPH4 ANP32A-IT1 TRAC ZNF234 PRB3 PGLYRP4 BATF3 SCML2 DNASE1L3 RNF43 PIP GABRR2 RNF39 IL24 INO80D ZBTB33
PLAAT4 ZNF747 ZMAT5 OGDHL IRF2BP1 ST6GALNAC2 UNC119 GPR75 PRAF2 TRAPPC14 TFCP2L1 PMCHL1 STXBP5L EPB41L5 EXOC6B TXK C1orf21 SERPINB2 DRC4 CD3D CD34 DOK5 IL6 EGFL7 TNS4
SARS2 C1orf54 SEMA7A RUNX1-IT1 MRPS18C ASPHD1 MEFV SLC3A1 SCUBE3 OCA2 ARHGAP24 LHPP SSTR4 CYB5R2 CDKL3 VWA1 PPP1R14D TMEM74B SLC68A1 NR1H4 TUBA4B CXCL1 KCTD17 HSPA1L MAP3K7CL
